Gene set: CPC012 HCC515 6H-BRD-A43155244-10.0
Species: Homo sapiens
Database: Enrichr library LINCS L1000 Chem Pert
Set type: genes differentially expressed after treatment with a drug or compound
Resource: https://clue.io/

Up-regulated or higher (81):
DOCK6, BSPRY, IGHM, CLDN11, HSP90B1, SLC66A2, COL11A2, NREP, CD81, GNAT1, DHRS2, SPR, HBB, CEP290, DICER1, RFC2, RAB11FIP2, AURKA, EDN2, COL4A3, ANXA11, JUN, ATN1, HSBP1, C5,
C2orf68, ALDOC, RITA1, APBB2, CENPC, FNBP1, EP300, GNAS, MELK, HNRNPA3, SMC1A, EPOR, EOLA1, CORO1A, LOXL1, FZD7, NCR3, ZNF586, UTP14A, HSPH1, EIF3A, KXD1, RRP1B, RAB31, CCDC92,
BMP15, AKAP8L, POLD4, ABI2, AMZ2, SH3BP5, PTK2B, ACTB, ERBIN, IGFBP1, SLC37A4, ACD, RBFOX1, LYRM1, EML3, CTBP1, GRK6, EDA, CALCRL, PHGDH, MPP3, CHUK, GOLGB1, APOE, HAX1,
TMEM258, ANKRD12, CD44, MBNL1, NR0B2, BBLN

Down-regulated or lower (87):
TANC2 CARMIL1 P2RY2 MTCL1 APMAP ABCD3 LHCGR CTRB2 LINC00574 CAPRIN1 ITGA7 COL10A1 ABHD2 KNG1 TOX4 PSPH CHRNG CNOT4 CCDC33 CLN5 HSPA1A ULBP1 AKR1C1 GBE1 BHLHE40
GRM5 AZI2 TBC1D1 SMNDC1 RANBP9 CENPS KCNQ3 CDC14B DHX38 IDUA AK2 PRRC2C ALDH3B1 ETF1 ABCA6 CCDC40 PPP2R5D COCH IDH3A CACNA1A RBCK1 ZNF821 COPS7B ATP2B1 CALM1
ARHGAP35 ALOX5AP HTR3A PHKB SATB1 KAZALD1 ASMT IFNA2 FOXG1 CLBA1 HESX1 TACC2 CAPN6 PRPF18 APOA1 CHL1 SPAG7 ARHGAP19 P2RY14 GATA2 AAGAB CDC25B ATP6V0E1 AP3S2 BLOC1S1
CDKN2D COPS8 GFAP BNIP3L NUDT18 CAPNS1 CUL9 ABCA5 IMPDH1 CAPN9 CLINT1 SMYD3
